Gene list: Changes In DNA Methylation In Parietal Lobe Of HD Vs Control GSE72778
Species: Homo sapiens
Database: Enrichr library HDSigDB Human 2021
Study: GSE72778
Set type: gene signatures collected for Huntington's disease research
Resource: https://www.hdinhd.org/

Genes (147):
NPY1R, RPL32, NR4A3, ATP6V1A, SNRNP40, UBA1, EML1, LRRC41, ARHGAP11A, YAP1, LRP8, TCP11L2, HDAC5, YAE1, PCDHB13, H2BC21, ARSK, H2BC7, TSPYL5, ZNHIT2, BBS9, OTX1, CDCA2, H2BC6, CACNA1D,
DIP2B, PAGR1, H3C15, PKP4, ODAD2, NRF1, H2BC8, TRIOBP, NHLRC2, PPP2R3A, NAA15, RMRP, AVP, MRPL1, MRPL3, H2AC4, OCA2, H3C14, LRRC28, FMC1-LUC7L2, ARSG, ARPP19, RANBP3, COQ7, SLIRP,
BAALC, DCLRE1A, H2AC7, TFPT, CCDC107, NAA50, DLK1, WBP1L, XK, H2AC8, SPCS3, ZNF362, EXOC5, PSD4, PTGDS, CFAP251, NUDT18, FARP1, PRPF31, TXLNG, HUWE1, FMC1, NPHP4, GPR108, HYDIN,
LRP2, EMP3, SPA17, ATF7IP, CPT2, PIGM, SPATC1L, TFAP2E, SRFBP1, PEX7, UQCRC2, PCDHB8, DYNC1I2, NFIC, CCDC148, BNIP2, YIPF3, SIAE, AHI1, TRIP13, ALKBH7, TOX2, MPHOSPH6, RRN3P2, USP30,
CPXM1, CASP9, NPR3, HOXA4, SPRED2, PNMA8B, PARG, HOXC9, TSEN15, SPATC1, H2BC13, SMARCC2, RANBP2, H2BC5, RPL14, SLC16A6, ALKBH1, BRD9, PER3, POLR1C, ARL15, ZNF668, H3C13, TTC23, SYNGAP1,
ZNF646, CTNNA2, PRDM7, CLPTM1, THAP7, H2BC10, RFTN1, QKI, LINGO3, BAG6, UQCRH, SLC8A2, FERMT2, H2BC4, PBX2, RRN3, EXT2, KCTD9, UQCRHL, PRDM9, AP5M1, SMIM20
